Cell-essential genes in Onda 11
Homo sapiens, BioGRID ORCS

Genes with a Scaled Bayesian Factor (BF) greater than 0 were identified as fitness genes (hits) for this cell line in this CRISPR screen. The modified BAGEL analysis computed gene-level BFs by the sgRNAs by averaging them instead of summing them. A 5% FDR threshold was used.

Cells: Onda 11 (Glioblastoma Cell Line)
Setup: Timecourse, 14 Days
Phenotype: cell proliferation
Library: Human CRISPR Library v.1.1 (CRISPRn, knockout, Cas9)
Format: Pool, negative selection
Genes scored: 17995
Analysis: BAGEL
Hit criterion: Score.1 (Bayes Factor) > 0.0
Study: Behan FM (2019), PMID 30971826

Hits (1302):
RPL34, RPL37A, RPL15, RPS25, PRELID1, SNRPD1, RPL11, RPL27A, MFAP1, MED6, RPS20, RPS11, SKP2, UBL5, TICRR, THOC2, SRP54, SNRPG, SNRPF, SNRPE, SNRPD3, SMU1, SF3B5, SARS1, RSL24D1,
RRM1, RPS7, RPS4X, RPS3, RPS28, RPS23, RPS21, RPS18, RPS15, RPL31, RPL30, RPL18A, RGPD6, RAN, PUF60, PSMB4, PSMA6, PSMA3, PSMA1, PRPF38A, PRPF31, POLR2K, POLR2C, POLR2B, POLR2A,
PLK1, PHF5A, PGAM4, ORC6, NUTF2, NPIPA5, SNU13, FAM86B1, EIF4A3, CTDP1, CDK1, CDC27, BCL2L2-PABPN1, AURKB, SF3B3, SF3A3, MAD2L1, ANAPC10, DARS1, PSMA2, GSPT1, SF3B6, RPL26, NARS1, COPS5,
SPC24, PRAMEF6, UBE2I, RPL13, CSE1L, H2BC7, PSMC3, RPL10A, RPL8, RPS19, MED14, PFDN6, ABCE1, RPS12, SF3B4, MARS1, CDC23, POLR3A, SUPT5H, RBX1, XAB2, PSMC6, CDC7, RPL23, CDT1,
PHB1, BANF1, POLR3B, SRSF1, XRCC6, EIF3A, PSMC4, KIF11, CKAP5, PSMB3, SF1, PRELID3B, RPS5, VCP, SEC61A1, RPAP1, RBM39, POLD1, SNRPA1, PSMD11, UBTF, CDC16, SPOUT1, EIF1AX, EIF3F,
RPS16, BIRC5, PSMB2, SPC25, DHDDS, RPS8, GNL3, RPL19, SRSF3, ANAPC1, COPB2, POLR2F, UBA52, CDC26, PCNA, CCNA2, SBDS, USPL1, DDX54, RPL24, GTPBP4, CLP1, RPL3, VPS28, RPA3,
YJU2, SRSF2, PRPF19, EIF3B, PSMD12, ANKLE2, POLR2H, NCBP2, MTBP, MED4, USP39, GTF2E2, CCT6A, RBMX, FAU, PPP1R12A, NEDD8, POLR2G, EPRS1, INTS9, SART3, RPL5, PRIM1, LSM2, MAK16,
NRDE2, PSMC5, TRAPPC8, POLR1F, MED20, HNRNPL, COPS2, RPL36A, QARS1, RPL17, DHX37, RPL6, CHMP7, DTL, PAM16, RPLP1, HMGCS1, EXOSC9, RPS27A, NOP58, CHEK1, ALG1L1P, CCT8, LTO1, KARS1,
RPL12, WEE1, PSMB5, AQR, CTR9, EFTUD2, PSMA7, WDR1, RPA1, KIF23, LSM7, BUD31, DDX56, MED11, NUCLEOLIN, ARIH1, PPIL2, NDUFB9, CRNKL1, WDR43, RPL36, PAFAH1B1, FBXO5, EEF2, TSR2,
CWC22, RPS15A, RPP38, CDK2, GPN1, PSMB7, SUPT6H, MCM2, TRAPPC3, MCM6, SNRNP27, COPB1, CIAO3, SNRNP200, ARFRP1, SYS1, AARS1, RNPC3, CDK7, CDC20, CDC73, ISCU, ECD, RAC1, RPL21,
RPS24, NSF, USP37, PSMD3, UTP11, ACTR2, NUP93, FARSB, RPS13, LARS1, UFD1, RPL32, NUF2, NOP56, ATP5F1A, PLA2G10, NDUFC2-KCTD14, POLR2D, NAPA, ACTL6A, GTF2B, DUT, ERH, LSM4, CENPE,
CDC45, BMS1, ZCCHC9, PSMD2, RPL23A, RUVBL2, PRKRA, TUBA1B, EIF2B2, GINS1, ITGAV, CARS1, TCP1, SUPT16H, USP17L5, CAPZB, UPF2, H2BC3, LSM5, DDB1, POLE2, ANAPC5, LONP1, PPP1CB, KIN,
CDC123, IK, EIF2S3, INTS6, CHMP2A, RPA2, HINFP, SKA1, SNAPC1, INTS11, COPS8, RRM2, POLR2E, TUT1, BRD4, EIF2B4, PRPF8, DNTTIP2, COPA, MED27, PSMD14, DDX10, CCT2, RPS9, MED26,
ELOC, PSMD13, CDC5L, NOL6, KNL1, DYNC1I2, MED31, TUBB, SCFD1, TTC27, NELFCD, NSA2, RTF2, YBX1, AAMP, SLU7, COPE, ORC1, BRF2, OGT, AFG3L2, YKT6, ANAPC2, EIF3I, NUDT21,
TFDP1, RSL1D1, RASA4B, INTS2, HEATR1, MDN1, CDK9, POLE, PPP3CB, MED30, SNRPB, KIF18A, SMC4, CCNK, MYC, LCE1E, PREB, POLR2I, MRPL34, RHEB, RBM14, SF3B2, SDAD1, PSMD6, HNRNPK,
POLR2L, RBMXL1, GRPEL1, RBM22, PSMB1, NPM1, SRP19, NEDD1, VARS1, SNRPB2, ELOB, SF3A2, POLA2, DDX47, PSMB6, GTF2E1, TIMM23, PPAN, UTP15, DHX9, PRPF38B, EIF3G, DHX15, SCAP, MTREX,
TERF1, PKMYT1, INTS7, KRTAP5-10, CCT3, TRAPPC1, CDC42, SNAPC2, RAD51, XRCC5, PSMD1, LCE1A, CLSPN, SPDL1, DNAJC17, EIF2S2, NSL1, TXNL4A, CDK11A, INCENP, U2AF1, URI1, FARSA, KPNB1, RPS2,
CHMP4B, KAT8, RPL7, TSG101, SF3A1, 729574, SNW1, E2F3, EIF4E, SEC61G, NVL, UBB, ATP5F1B, HAUS3, ATP2A2, SNAPC3, ICE1, LUC7L3, PSMD4, TOP2A, PRC1, GINS2, FCF1, YAE1, DDA1,
NAA50, SLC35B1, MRPS21, CCNH, MRPL48, DHX8, ARPC3, PRKAR1A, WARS1, RPL14, RPL13A, SEM1, PHAX, PRPF40A, WDR12, LEMD2, WDR46, H2BC4, GGTLC2, BYSL, PRPF4, DSN1, CCDC59, MED17, RACK1,
NCBP1, PFDN2, HAUS1, SNRPD2, SPCS3, CDC6, H2AC14, DBF4, ESPL1, RAMAC, RRS1, YARS1, F2R, SRP68, EIF3E, SNAPC4, TOP1, UBA1, PSMC1, EEF1A1, NUP160, TOPBP1, DIMT1, RUVBL1, EIF3D,
SGO1, CDCA5, NAT10, INTS4, RPS29, VCY, RCC1, POLD3, NUS1, UPF1, RBM17, CLNS1A, SNAP23, RBBP5, CTCF, ZNG1C, THAP5, DNAJA3, RABGGTB, WDR33, SON, GARS1, IQCB1, NUP133, RRN3,
GPS1, RRP9, RACGAP1, DNMT1, TIMELESS, CENPN, RBBP8, VMP1, GNL3L, UXT, SNRNP25, NDC80, PSMD7, TTF1, RPS6, KRTAP5-6, PDCD11, RARS1, NOPCHAP1, DONSON, MCM7, EIF2S1, RPSA, UTP18, PLRG1,
NOP16, NUP214, NPAT, RPL7L1, DDX20, BUD23, SSU72, PSMA5, GTF2F2, PSMA4, SDE2, JTB, RPL27, GOSR2, CRKL, RAE1, TPX2, RAD21, CCT7, WDHD1, RPS14, MED28, RPL18, RPP25L, H2BC9,
WDR70, TARS1, PPP1R2, TRNT1, RIOK2, H2AC17, POLR3K, RIOK1, ADAR, NIFK, NUBP1, COX17, RPF2, PTPN11, NOL10, POLD2, COPS6, AKIRIN2, HAUS7, GEMIN5, ATP5F1D, MASTL, RANGAP1, DCTN6, PWP2,
DCTN4, EP400, ATP6V1A, SEH1L, SNRNP35, NHLRC2, MPHOSPH10, RPLP2, EIF3CL, RPL22, RNF113A, GRB2, PES1, KRTAP4-11, RMP64, DBR1, ATP6V1B2, HAUS4, GINS4, SLC7A6OS, CFAP298, ITGB5, ATP5PD, HAUS5, CDCA8,
DNM2, TMA7, DYNC1H1, POLR1B, WDR5, NFYB, NOP14, ALG11, CCT5, NUP155, ATP5MF, MT1E, CHD1, H3-4, VIRMA, RNGTT, GTF2A2, EIF2B3, PCBP2, BCAS2, GNL2, DDX3X, TMEM242, KPNA4, GBF1,
NUP98, SRSF7, RPL38, PISD, CHAF1B, RCL1, SMARCA5, INTS1, TPT1, PMPCA, FTSJ3, RPL35, THOC1, FBL, ABCF1, COPZ1, TUBA1C, ATP6V0C, POLR3F, AATF, EXOSC6, USP7, KRTAP5-11, ATP5MG, GPKOW,
HNRNPC, POLA1, ANAPC4, GPN3, DAP3, WDR3, NUP205, RPAIN, MZT1, PRPF6, CHAF1A, SPCS2, LDHA, EIF3M, CNOT3, NUP50, STX18, NDUFB10, BUB3, CPSF6, MTOR, LCE1F, HAUS8, FDX2, MBTPS2,
EIF3C, ZNG1A, IGBP1, ZBTB11, NLE1, MCM5, SFPQ, CSNK1A1, ZNF486, SNRNP70, POMP, SSRP1, DAD1, TTK, UQCRC2, DGCR8, POLR1C, ERCC2, UBE2C, NELFB, NUFIP1, IPO7, HMGCR, MCM3AP, EIF1AD,
MICOS10, AURKA, UTP6, ERCC3, TTC1, PFN1, PDCD7, NPLOC4, LSM3, IFNL2, RBBP6, AHCTF1, FIP1L1, PDZD9, BRIX1, ALYREF, PNISR, TAF1B, GPALPP1, POTEI, RTF1, PPP2R3C, EIF5, BUD13, RGPD4,
PRPF3, NFS1, COPS4, TIMM44, NAA15, CENPK, NDUFS2, NDUFA11, POP4, PPP1R10, CDC25B, PPP1R11, TFIP11, DEFB4A, ESF1, COX6B1, NOC4L, SS18L2, KIF18B, MRTO4, NRF1, PTK2, ATP6V0D1, MRPS33, MRPS18A,
RGS13, TMEM183A, MGAT4A, ACTR10, CPSF3, KRTAP9-4, LAS1L, TARDBP, VHL, ERGIC2, NUP88, RINT1, TMA16, KRTAP5-8, NGDN, NOM1, LETM1, DDX6, NOB1, MED18, TAF1, PPIAL4G, NELFA, EFL1, LSG1,
ISCA1, NUP107, DDX18, MEPCE, CD86, ATP5F1C, ISY1, GTF2H2C, SUPV3L1, TOP3A, SUCLA2, RPAP3, IMP4, INTS5, CACTIN, PABPN1, PDRG1, EIF3H, WDR75, USP5, AOAH, TOMM22, UPK3BL1, METAP1, SEC13,
PNO1, PDCD5, ANAPC11, PTMS, MED7, SPDYE1, ESCO2, VPS25, FERMT2, SSB, KANSL2, RPL35A, PPP1R7, MED10, RBM25, SAP18, U2AF2, HCFC1, TRAPPC5, CEP290, CRCT1, RPL4, DMAP1, DUXA, TGS1,
TOMM40, H2AJ, CEBPZ, ADSS2, ORC5, FAR2, POLR1A, EIF2B5, DHFR2, UTP25, H2BC11, PIGC, CRCP, PWP1, ANKMY2, NAA38, RBM48, OXA1L, VTI1B, TONSL, NIP7, TAF1A, CHD4, ZNF335, XAGE3,
ARCN1, INTS12, BORA, PIGY, PDCL2, TRIM49D1, TRAPPC11, ISCA2, BUB1B, SMG1, KRR1, LTV1, GTF2A1, BTBD7, SPANXN4, SNX13, DSCR4, UQCRFS1, HDAC3, ZC3H8, CCNYL1, ARSK, U2SURP, ISG20L2, ARHGAP11A,
GTF2F1, ABT1, TUBGCP3, RHOQ, CNOT7, NDUFB3, ACTR3, TUBGCP4, PLGLB2, DNM1L, RRP1, MLST8, SKA2, ZZZ3, NHP2, SRBD1, USP36, GGPS1, PAK1IP1, KCMF1, TCEAL7, ESS2, VPS35, SRPRA, PA2G4,
WTAP, FAM91A1, SUDS3, UTP14A, KRTAP4-8, DDX59, PCF11, ABCA6, HSPA5, DCTN2, NACA, RRP12, ZMAT5, BNIP1, KRTAP9-6, PNPT1, RRP15, GNA12, BORCS5, DHX16, SPEF2, PDAP1, DCTN5, HAUS6, MKRN1,
MED9, MRPL44, SRPRB, RABL2A, RAB1B, MCM4, CENPM, ATXN10, AK4, GPN2, ZNF431, NDUFAF1, ADAM17, TRAPPC2, EXOSC4, CENATAC, NCAPD2, CTNNBL1, SMNDC1, CCT4, ATAD1, NOP2, DNAJC8, LLPH, ZNF830,
USP10, PTPN23, CHERP, CELSR2, CUL3, HARS1, NOP10, BCL2L1, LSM6, ARMC7, BCCIP, MBTPS1, ACVR2A, GTF2H2, RNPS1, NOC2L, PSMC2, WDR36, NCKAP5L, SYF2, DDOST, AKIRIN1, SCG5, GTF2H1, DDX27,
RBM8A, NDUFS7, TCOF1, MED21, H2BC5, SRRT, UQCR11, FSAF1, GTF3C1, NAA20, EXOSC8, STARD7, PAPOLA, BRD8, NMD3, POLR3C, LIMS3, PRB1, ATP5MJ, ENY2, UBA5, NDUFB1, NUP42, SENP6, SMG5,
ZNF207, GOLGA6A, TAF6, TOMM20, CMTR1, PMF1-BGLAP, TRAPPC13, KRTAP21-1, ATF7, HTATSF1, ZCRB1, SUGT1, NCAPH, ALG1, SRP9, TBCB, RPAP2, ELAC2, PGGT1B, CCAR1, LGALS9C, EAF1, DEFB128, TRIM49, HNRNPH1,
ALG5, SYMPK, MAPKAP1, DYNLRB1, SACM1L, ATP6V1C1, NUP85, NSMCE4A, ATP5PB, TAF10, UBE2D3, RPL28, NAA10, H3-5, BPTF, SBNO1, KLF16, RPLP0, NDUFAB1, RNF20, UBC, DHFR, MCPH1, WNT6, TMEM184C,
BANP, VARS2, CDS2, DKC1, TUFM, ETF1, OSBP, ARHGEF12, TUBGCP6, PSMG1, POC1B-GALNT4, POP5, CCDC107, ZNF705G, MRPL35, WBP11, ICE2, RFT1, MCM10, ELF2, MRPL17, CENPL, COIL, IFITM3, UGT3A2,
PRR13, NDE1, RAD17, YWHAE, POU2F1, BARD1, CCDC38, SKIC8, CATSPERT, ILF3, MVK, CHMP3, GGTLC1, SART1, MARS2, SNRNP48, COQ4, ARPC4, DDX52, FNTA, AP3S1, SAP30BP, EWSR1, KRTAP10-4, TFB2M,
POP1, NOTCH2NLA, TBL3, CD3D, GLMN, COX19, RWDD4, NXF2B, CCDC86, SMC1A, ALDOA, RAD1, UTP4, C1orf54, ANAPC15, PSMD8, ATP6V1F, SIN3A, ADD3, CIAO2B, LSM14A, ZNF91, KRTAP10-9, UBR4, MDM2,
NRBP1, KIF4A, KIF14, CLTRN, RRP7A, BRF1, GTF3C2, NDUFC2, MPPE1, POLR3H, PPP2R1A, PLAC1, ENAH, ERLN, CRIPTO, RAD51C, EIF6, SPRR1B, BPIFC, ITGB3BP, USP8, ZNF658, DNAJC9, XRCC2, DDX46,
TGFBR1, GOT2, WDR82, SLC30A6, FBLIM1, RNMT, MCRS1, SMG6, H3C13, VPS50, IARS1, XRN1, KRTAP4-9, C9orf153, MED29, WAC, THOC5, EIF5B, PRMT1, HAUS2, PABPC1, ZNF492, AKR1B15, CRLS1, BTF3L4,
ARL14, MRPL28, UBE2V1, CENPW, TNPO3, UBE2Q1, OTUD4, NUP62, LCE5A, PHB2, ACTG1, SSX4, CCDC82, TFAM, TEX19, H3-3B, MYL12A, CD37, ZNF385A, KCTD10, OTUB1, TUBG2, MAGEA9, TACC3, MRPS28,
FRG2C, POLR1D, RPP14, NDUFA5, ZNF593, INTS3, CSTF3, ATP5MC2, ZRSR2, PGAP6, VCL, NOSTRIN, CNTN6, PCYT1A, TBCA, TADA2A, TIPIN, RFC5, PIGA, MRPL36, LCE2D, TOR1AIP2, RHOA, UGT1A5, MSL1,
GNA14, BUB1, CCNE1, ARF3, ARHGAP30, BNIP3, MRPL49, POTEG, MIA2, EXOSC1, H2BC8, EGR2, SCD, NDUFC1, STK3, COX4I1, EXOSC7, RNF4, CHRM2, SMS, SOS1, ANP32B, GTSCR1, PCP4L1, HIGD2A,
NDUFA6, RBM42, E2F1, C22orf46P, CSK, CAAP1, MRPS18C, SMARCE1, HAPLN2, ITM2B, PDSS1, POM121C, C2CD4D, SETD5, ACR, HACD4, MRGBP, CTDNEP1, SLC25A33, POLR3E, SF3B1, POLR1H, DERA, DDX11, VCF2,
YEATS2, CCDC9
